Organism: Homo sapiens
Source: Harmonizome dataset LINCS L1000 CMAP CRISPR Knockout Consensus Signatures
Set type: gene perturbation
Association: gene-gene associations by differential expression of gene A following perturbation of gene B
Measurement: gene expression by L1000 assay

Increased expression (249):
ANXA6, CDC42, ABCG2, MLF1, AKR1C3, OLFM4, LTF, CLEC11A, TMT1A, PUF60, SKIC8, BCHE, ITM2C, AGR2, RARRES1, SORD, NUSAP1, IGF2BP3, SLPI, ECI2, AKR1B10, PLA2G2A, AKR1C2, MATN2, SNAP25,
TFF1, BBOF1, VDAC1, COQ8A, PLK1, CASP10, NELL2, ARID4A, HSD11B1, SPA17, TIMP4, NEFH, FCGBP, AKR1C1, GRB14, HAT1, GNA11, CDKN3, CFH, SMAD3, IGF1, TENT5A, MDK, THYN1, NLGN4X,
CETN2, DLGAP5, CD99, MSX1, ARL3, HSDL2, AKR7A2, SKP2, CYBA, PSME1, GSTA4, LAMC1, CDC20, FERMT2, CHKB, CYTL1, PXMP2, ZW10, DIRAS3, SUB1, ME1, PYGL, CFD, PSD3, MAP2K6,
LSM2, ZNF226, METRN, CES1, RPL36, KANK2, DNTT, PCNA, MBOAT7, EMP3, PTTG1, DLK1, CGRRF1, TYMS, SULT1A1, SCRG1, EEF1D, ATP5MC2, ADD3, ATP5F1C, STK10, AKAP7, POLE2, S100B, PCLAF,
RXRA, MNAT1, TSEN2, USP48, GSTM3, PMP2, F13A1, HMGCS1, CDCA4, UGCG, DLG5, SCD, CYBRD1, LTA4H, H1-10, TCN1, UGDH, RGS10, RAMP1, BIRC5, PGD, SRC, LEPR, PEG3, SIVA1,
NR2F2, ADK, SRPX, GPM6A, IQGAP2, SAC3D1, REEP1, GNG7, PLP1, FOXJ1, RBBP4, GUCY2C, CSGALNACT1, PDLIM3, ASRGL1, IMPDH2, LSM4, KIF20A, CCP110, PTP4A2, G0S2, TMEM231, PRKCB, NME5, CTSZ,
HPF1, ZBTB18, NEK2, SRSF5, TUBB4B, NQO1, PSMB4, DDX11, SELL, HSPA14, IFITM1, MAGEA3, NDN, KLHL23, UFSP2, RSL24D1, CENPF, TUBB2A, SULT1A2, PIR, COMMD3, NUDT11, TNNT1, CPS1, ERGIC3,
ERAP2, SLC26A2, ATP1A2, CTSH, COL6A2, FAM216A, LRRN3, NUP37, ATP5IF1, E2F2, PITX3, SEPHS1, RPL36AL, WNT5A, TENT5C, MAP2K2, FASN, RAB40B, JPT1, NME7, LAPTM4B, SEC11A, HMBS, IGFBP2, FPGS,
TMEM255A, DDHD2, HMGB2, ATP5MJ, SFRP1, QPRT, BPGM, OSR2, LZTFL1, ATXN1, APOBEC3B, RPP40, FH, EEF1A2, LGALS3, IQCK, SHLD2, LY86, HS3ST1, BATF3, SLC25A12, TRMT5, DMD, XPO7, PBX1,
FAM111A, B3GNT1, GSTO1, LYRM4, TADA2A, EFHC1, NR2F1, DPH5, MXD3, LMNB2, SMARCD3, SERPINE2, TFRC, CCK, JCHAIN, TSNAX, EDF1, PDK1, PAMR1, MNS1, IFITM2, ALDH18A1, TPPP3, FOXA1

Decreased expression (250):
GPNMB, KRT6A, DNAJA3, SLC38A1, HSPA1A, LAMP3, SPRR1B, SPRR2B, CRABP2, IDO1, POSTN, CITED2, TGFA, EGR1, CHAC1, GADD45A, RAPGEF5, ATF3, BEX4, HSPA6, KANK1, GRB7, TCTA, ADM, S100A8,
GREM1, CXCL9, ARNT2, CPE, IL32, SCEL, GBP1, PDZK1IP1, CD55, STC2, IL1RN, EGR2, KLK10, HMOX1, ZNF395, NDRG1, NOX4, CXCL10, PERP, SGK1, AHNAK2, CRCT1, SERPINB2, GDF15, RGS13,
DOCK9, OSBPL10, PLEKHM1, TUFT1, MAP7, SLC39A8, SLCO4A1, SOCS1, ABLIM1, TOX, NEDD9, ECM1, LBH, SPRR3, CXCL11, SIK1, PPL, ALB, SPRR1A, ISG20, DYNLL1, SLC7A5, G3BP1, WARS1, LUM,
CRYAB, BAG3, ZFP36, TPD52L1, BIK, PPP2CB, GEM, KRT16, CADM1, GPR137B, CLEC2B, RRAGD, TRIB3, FABP4, FOLR1, CPB1, PLXNA1, IFI27, PPP1R16B, TM4SF1, JUNB, KRT14, CCN3, HOPX, CYP4B1,
BCAT2, DOCK4, PAPSS2, DNAJB1, CENPE, SULF1, LY96, ADIRF, CCNA2, NCSTN, PLA1A, PRSS8, RELB, ZMIZ1, TSC22D1, ZHX2, QPCT, CCN2, FOSL2, LRRC15, PMM2, EMP1, TMEM158, NAV2, TES,
GSPT2, LCK, CXADR, PLIN2, CTSA, ATP11B, IFIH1, NFE2L3, JMJD6, TRIM22, PMAIP1, KDR, SLC7A1, TMPRSS11E, SUPV3L1, TPST2, IRAG2, FKBP4, EPHX3, HSPH1, NUPR1, CXCL2, CD40, DUSP1, SWAP70,
EDN1, S100A7, AIM2, FUT1, EZR, NIT1, AMOTL2, UPP1, AREG, PELI1, ITGA3, CDC42EP1, KCNJ2, ATF7IP, PPP1R15A, AMIGO2, PMP22, EMX2, MCOLN1, RGCC, RASGRP3, SLC31A2, BAZ2B, MMP2, STK38L,
CMAHP, DSG3, SPINK5, FADS3, GAB2, EPS8L1, RHOB, CAVIN3, S100A2, EPHA2, DSC2, KRT6B, DPYSL3, COBLL1, CLIC5, CEMIP, PDZD2, CLIC3, TGM1, MEST, DDIT3, CYP27B1, FABP5, PKP1, STX4,
CEACAM5, CD9, IL1R2, NPC1, COXFA4L2, PAM, CDH6, ADGRF5, SPIB, TNFRSF9, CXCL14, KLK11, ZDHHC13, PLS3, CALML5, MPZL2, TGIF1, SULT1C2, CD74, GUCY1A1, BRD4, CST7, KLK6, PCMTD2, TMEM176B,
PEA15, RABEP2, TOX3, HOXD1, RNF43, KL, KLHL24, ODC1, SLC3A2, CRNN, H2AC6, VWF, CALR, PTGER4, GLS, FYN, GPI, HYAL1, MYO6, CHI3L1, CDKN1A, SLC16A6, SMURF2, SLC35D1, PLVAP

Set: FBXL19
F-box and leucine-rich repeat protein 19. This gene encodes a member of the Skp1-Cullin-F-box family of E3 ubiquitin ligases. The encoded protein is reported to bind to the transmembrane receptor interleukin 1 receptor-like 1 and regulate its ubiquitination and degradation. This protein has been linked to the regulation of pulmonary inflammation and psoriasis. Alternative splicing results in multiple transcript variants. [provided by RefSeq, Aug 2013] (NCBI Entrez Gene Database, 54620)
Link: https://ncbi.nlm.nih.gov/gene/54620
